ZNF148 (DataSet_01_73)
Homo sapiens, KnockTF

Method: differential expression after knockdown or knockout of a transcription factor or cofactor; direction is not given

Most changed genes, in the source's order (500):
SLC25A24, VIM, MPO, CA1, KCTD12, ROBO1, G0S2, EPAS1, FBN1, ANXA2, DRAM1, ALCAM, SMYD2, SERPINI1, DCAF6, CLEC2B, MRPL58, DDIT4, TBC1D12, RCN1, ZNF148, ANXA5, CEP295, TUBB2B, ZNF329,
CSTA, BST2, HLTF, GATM, PLCL2, IFI27, GDF15, MRS2, CYP7B1, ELANE, MYRIP, H1-0, RPIA, PPBP, MARCKSL1, HDHD5, MGAT4A, WASF1, PCK1, CAPRIN2, PF4V1, LRP3, SAE1, PLAC8, ASB1,
CALB1, PAQR3, TRIB3, NFE2L3, STK39, ZNF544, RSAD1, PLP2, ALDH1A1, GSTP1, SEC14L2, XBP1, CYFIP1, ARMC8, LMO7, SAP30L, RSAD2, CCDC47, SERP1, CD69, HSD17B6, PF4, TRIM16, SI, G3BP1,
CEBPD, GPR137B, EPCAM, IDH1, BACE2, MFSD6, NCKAP1, ACTA2, NCF4, SELENBP1, CD74, ATP1A1, SLC22A4, MMRN2, PKP4, CRYZ, HSPB1, SOBP, YME1L1, PTCD3, DMBT1, SEMA4C, LYZ, QPCTL, TLE1,
PIK3CB, PBLD, HYAL3, METAP2, TACC1, DNAJC10, SPRY2, SLC39A6, STAM, LAPTM4B, HSPA2, TWF1, XRCC5, IARS1, ID1, ZNF667, CKAP4, F2R, PTP4A2, STK26, HLA-DPB1, ZNF813, BACH2, DNAJC24, LTBR,
MFN2, CILK1, KAT2B, EVL, RNF43, TMEM97, PCYOX1, SEC23A, ACSBG1, CAPZA2, MUC1, ENO1, FADS2, KLF11, CUL5, PLEK2, HSPA13, JAG1, EMP2, LGMN, DIAPH2, ARID4A, DPYSL2, SYCE1L, CEP55,
TNFRSF21, TWSG1, SYBU, TPD52, ZFTA, PGM1, BMAL2, KL, CA8, SPC25, ZCCHC24, MCF2L2, ARL2, CMTM6, STAP1, HLA-DPA1, SNX16, RAD51, OPN3, CPVL, CROCCP2, FJX1, ACVR1, RAB6B, LRFN4,
ATP6V1A, CASD1, KCNAB2, SLC4A1, MINDY3, FAT1, SLC35F2, AP1S2, CKB, COPS7A, TSEN34, YIPF6, NTAQ1, RAC1, LSS, BEX3, ANKRD28, LY96, FXYD5, HSBP1, INPP5A, PARG, AGAP1, FEZF2, KLF9,
TCEAL4, MYL4, TRIM8, BMPR1A, ASAH1, ZNF432, IGFBP7, DUSP1, MBOAT2, S100A11, DHRS7, MMD, LGALS1, CLC, ACTR1B, BMP10, GOLM1, STAMBP, LHFPL6, IFT25, LITAF, CELSR2, ERO1A, H2BC12, DENND5A,
TTC28, LRP12, BASP1, NFE2L2, RDH11, TMEM14A, IRF6, POLR3G, ATG2B, CYLC2, CPT1A, RHOC, SLC6A20, RHOQ, SLC25A37, MS4A3, UVRAG, TCF20, USP13, MTDH, SLC2A10, SMPDL3B, MEST, SLC35D2, ANXA4,
RFTN1, AZGP1, HLA-DRA, UBE2D1, REPIN1, CPNE3, PFKM, ASAP1, CROT, AURKA, GYPE, HAUS6, TRAT1, TM2D3, HK2, ADGRE5, SRD5A3, CCNB1IP1, PHACTR2, FAM171A1, FKBP11, ZNF395, KIAA0040, ADRA1B, GYPA,
PROM1, ARL2BP, ITGA1, DPY19L4, GFI1B, MXRA5, PRPH2, RANBP10, LIN7A, MACIR, TLCD3A, TLR1, ZBTB6, PIP4K2C, KLHDC8A, CAVIN1, PMM2, CTSS, ARPC1A, FUT4, UXS1, ZMAT3, TMEM177, MKRN3, SULT1E1,
LRIG1, MPRIP, ZNF391, TULP4, PDE3B, IMPDH1, SLC50A1, EHD4, GYS2, MYO6, DYNLT1, B4GALT2, TP53I3, FUCA1, ZNF702P, HSPB6, ARB2A, DPY19L1, PLK2, VAMP3, IMPG1, TRIM44, ACLY, CITED1, ID2,
EVI2B, TEX261, C2CD2, ZFP30, DDIT3, ULK2, SEC14L1, SESN1, CA14, GIPC1, TSPYL5, LY75, PIK3C2A, ANKRD36B, SERTAD3, DNAJB14, PLA2G4A, HMOX1, ACSF2, ARFGAP3, MBNL2, RPP40, PKIA, TES, TNFSF15,
DNAJC13, LRP10, ZNF345, ATP1B2, UCKL1, SERPINB9, ZNF189, ENTPD6, GRB10, WIPI1, TIMM17A, CFD, FZD7, GABARAPL2, CHORDC1, IRAK3, TUBA4A, SEMA3E, HMBS, POLQ, BANK1, PDLIM5, PIBF1, KNL1, IRF9,
PTGS1, PDZK1, HRAS, GPX1, PDK3, NMT2, SUMO3, DGKB, CRKL, PPP3CB, HYI, FKBP9, CEBPB, MYOT, ZNF331, RETSAT, QDPR, RNASEH2B, NIPSNAP2, COL6A3, MEX3D, ARHGAP5, HEBP2, KLKB1, NGRN,
PHYH, SPINT2, SLC22A5, PLXNC1, PNMA1, BPGM, UNC13B, PKD1L1-AS1, CPOX, TMEM45A, PARP12, FAM117A, NPTX2, SLC6A8, CRIP2, ALDH3B1, KIAA0753, GOLGA3, CYRIA, CXADR, ACYP1, MTMR10, GPNMB, ORAI3, H2AC25,
PADI1, ZNF141, MOSPD1, SEPTIN9, ADGRA3, HERPUD1, ID2B, HTATIP2, MSRA, WNK1, GSTO1, ARHGAP12, DGKD, FKBP1B, FYCO1, GAL, PHLDA2, IBTK, TNFRSF1A, APH1B, CEPT1, RBBP5, TAOK3, SAMSN1, SETD5,
PPP4R2, DDX52, CBFB, ATXN10, FOXO3, VAT1, SCPEP1, KDSR, ARID5B, MATN3, GSTM2, TAF5L, UBE2D3, VWA5A, SNX5, CD55, PRDM4, ERLIN2, CD47, ASGR1, PDZRN4, IQGAP1, SLC38A6, SYCP2, MANSC1,
MED6, S100A10, PLTP, CYBRD1, PLLP, SLC7A5, CYP3A43, MTR, BCKDK, NCOA1, TRAK2, NETO2, LGR4, FRYL, NSMAF, HMBOX1, MT1E, GPI, PROZ, ATP11B, CBLB, GHR, CDC42SE1, OPA1, ZC3H7A
